Pentamidine (isethionate)_SW48
Homo sapiens, Harmonizome dataset Tahoe Therapeutics Tahoe 100M Perturbation Atlas

Pentamidine (isethionate) perturbation in SW48 cell line (Tahoe Therapeutics)

Set type: drug perturbation
Association: gene-drug perturbation associations by differential expression of gene following drug perturbation
Measurement: gene expression by RNA-seq

Increased expression (100):
- AREG (amphiregulin)
- HSP90AB1 (heat shock protein 90 alpha family class B member 1)
- HSP90AA1 (heat shock protein 90 alpha family class A member 1)
- HILPDA (hypoxia inducible lipid droplet associated)
- PTMA (prothymosin alpha)
- LAMC2 (laminin subunit gamma 2)
- ANXA1 (annexin A1)
- BIRC3 (baculoviral IAP repeat containing 3)
- ANLN (anillin, actin binding protein)
- CPOX (coproporphyrinogen oxidase)
- GBE1 (1,4-alpha-glucan branching enzyme 1)
- RPS2 (ribosomal protein S2)
- ITPRID2 (ITPR interacting domain containing 2)
- RPL14 (ribosomal protein L14)
- EZR (ezrin)
- NR4A2 (nuclear receptor subfamily 4 group A member 2)
- GOLGA4 (golgin A4)
- KTN1 (kinectin 1)
- DDIT4 (DNA damage inducible transcript 4)
- RPS17 (ribosomal protein S17)
- TNFRSF10B (TNF receptor superfamily member 10b)
- ITGB1 (integrin subunit beta 1)
- RPL37A (ribosomal protein L37a)
- PCBP2 (poly(rC) binding protein 2)
- CCSER1 (coiled-coil serine rich protein 1)
- DIAPH1 (diaphanous related formin 1)
- TXNIP (thioredoxin interacting protein)
- EIF4A2 (eukaryotic translation initiation factor 4A2)
- SET (SET nuclear proto-oncogene)
- PSAT1 (phosphoserine aminotransferase 1)
- RPL17-C18orf32 (RPL17-C18orf32 readthrough)
- HDGF (heparin binding growth factor)
- FAT1 (FAT atypical cadherin 1)
- PNN (pinin, desmosome associated protein)
- TSC22D2 (TSC22 domain family member 2)
- VEGFA (vascular endothelial growth factor A)
- PHLDA1 (pleckstrin homology like domain family A member 1)
- DUSP4 (dual specificity phosphatase 4)
- CCT6A (chaperonin containing TCP1 subunit 6A)
- CTNNB1 (catenin beta 1)
- TANC2 (tetratricopeptide repeat, ankyrin repeat and coiled-coil containing 2)
- KITLG (KIT ligand)
- TM9SF3 (transmembrane 9 superfamily member 3)
- RPS5 (ribosomal protein S5)
- TFG (trafficking from ER to golgi regulator)
- BNIP3L (BCL2 interacting protein 3 like)
- ERRFI1 (ERBB receptor feedback inhibitor 1)
- FLOT1 (flotillin 1)
- ASNS (asparagine synthetase (glutamine-hydrolyzing))
- RPL27 (ribosomal protein L27)
- DSPP (dentin sialophosphoprotein)
- HNRNPDL (heterogeneous nuclear ribonucleoprotein D like)
- HIVEP2 (HIVEP zinc finger 2)
- RPS12 (ribosomal protein S12)
- SLC2A1 (solute carrier family 2 member 1)
- EEF1G (eukaryotic translation elongation factor 1 gamma)
- RPL21 (ribosomal protein L21)
- PLAUR (plasminogen activator, urokinase receptor)
- AKAP9 (A-kinase anchoring protein 9)
- GRB10 (growth factor receptor bound protein 10)
- EIF3A (eukaryotic translation initiation factor 3 subunit A)
- RPS18 (ribosomal protein S18)
- EPHA2 (EPH receptor A2)
- HERPUD1 (homocysteine inducible ER protein with ubiquitin like domain 1)
- ANP32B (acidic nuclear phosphoprotein 32 family member B)
- DENND5B (DENN domain containing 5B)
- UFM1 (ubiquitin fold modifier 1)
- H1-10 (H1.10 linker histone)
- GARS1 (glycyl-tRNA synthetase 1)
- ZNF292 (zinc finger protein 292)
- MACF1 (microtubule actin crosslinking factor 1)
- NR4A1 (nuclear receptor subfamily 4 group A member 1)
- TAX1BP1 (Tax1 binding protein 1)
- FOSL1 (FOS like 1, AP-1 transcription factor subunit)
- YBX1 (Y-box binding protein 1)
- FAM107B (family with sequence similarity 107 member B)
- TOP2A (DNA topoisomerase II alpha)
- SRRM1 (serine and arginine repetitive matrix 1)
- RAD23B (RAD23 nucleotide excision repair protein B)
- MCL1 (MCL1 apoptosis regulator, BCL2 family member)
- EIF4B (eukaryotic translation initiation factor 4B)
- RYBP (RING1 and YY1 binding protein)
- FMNL2 (formin like 2)
- SREK1 (splicing regulatory glutamic acid and lysine rich protein 1)
- P4HA1 (prolyl 4-hydroxylase subunit alpha 1)
- HIP1 (huntingtin interacting protein 1)
- CEP152 (centrosomal protein 152)
- SF3B1 (splicing factor 3b subunit 1)
- RPL5 (ribosomal protein L5)
- RALA (RAS like proto-oncogene A)
- MNAT1 (MNAT1 component of CDK activating kinase)
- ARRDC3 (arrestin domain containing 3)
- SLC38A2 (solute carrier family 38 member 2)
- HSPA8 (heat shock protein family A (Hsp70) member 8)
- SRPK2 (SRSF protein kinase 2)
- CEMIP2 (cell migration inducing hyaluronidase 2)
- CCNY (cyclin Y)
- RPL9 (ribosomal protein L9)
- B2M (beta-2-microglobulin)
- SOCS6 (suppressor of cytokine signaling 6)

Decreased expression (100):
- HSPA5 (heat shock protein family A (Hsp70) member 5)
- TPT1 (tumor protein, translationally-controlled 1)
- CD55 (CD55 molecule (Cromer blood group))
- HMGA2 (high mobility group AT-hook 2)
- LAMB3 (laminin subunit beta 3)
- EMP1 (epithelial membrane protein 1)
- IER3 (immediate early response 3)
- RPS4X (ribosomal protein S4 X-linked)
- RPL35A (ribosomal protein L35a)
- HDAC2 (histone deacetylase 2)
- LMO7 (LIM domain 7)
- AHNAK (AHNAK nucleoprotein)
- RAB10 (RAB10, member RAS oncogene family)
- MGAT5 (alpha-1,6-mannosylglycoprotein 6-beta-N-acetylglucosaminyltransferase)
- SCD (stearoyl-CoA desaturase)
- ARF1 (ARF GTPase 1)
- RCOR1 (REST corepressor 1)
- TAF1D (TATA-box binding protein associated factor, RNA polymerase I subunit D)
- RPS24 (ribosomal protein S24)
- MTUS1 (microtubule associated scaffold protein 1)
- CDK13 (cyclin dependent kinase 13)
- ANXA2 (annexin A2)
- RPLP1 (ribosomal protein lateral stalk subunit P1)
- MARK3 (microtubule affinity regulating kinase 3)
- CUX1 (cut like homeobox 1)
- HSPD1 (heat shock protein family D (Hsp60) member 1)
- RPLP0 (ribosomal protein lateral stalk subunit P0)
- ESYT2 (extended synaptotagmin 2)
- DIAPH2 (diaphanous related formin 2)
- RSL1D1 (ribosomal L1 domain containing 1)
- UBE3C (ubiquitin protein ligase E3C)
- PDLIM5 (PDZ and LIM domain 5)
- DOCK5 (dedicator of cytokinesis 5)
- TMSB10 (thymosin beta 10)
- CD36 (CD36 molecule (CD36 blood group))
- AOPEP (aminopeptidase O (putative))
- TXNRD1 (thioredoxin reductase 1)
- ACTG1 (actin gamma 1)
- PDXK (pyridoxal kinase)
- SMCHD1 (structural maintenance of chromosomes flexible hinge domain containing 1)
- NAP1L1 (nucleosome assembly protein 1 like 1)
- CD44 (CD44 molecule (IN blood group))
- NFXL1 (nuclear transcription factor, X-box binding like 1)
- TAS2R14 (taste 2 receptor member 14)
- MKLN1 (muskelin 1)
- HNRNPA2B1 (heterogeneous nuclear ribonucleoprotein A2/B1)
- EHBP1 (EH domain binding protein 1)
- ACTN4 (actinin alpha 4)
- PPP1CC (protein phosphatase 1 catalytic subunit gamma)
- MED13 (mediator complex subunit 13)
- TBC1D5 (TBC1 domain family member 5)
- SERTAD2 (SERTA domain containing 2)
- ARID1B (AT-rich interaction domain 1B)
- EIF3E (eukaryotic translation initiation factor 3 subunit E)
- RABGEF1 (RAB guanine nucleotide exchange factor 1)
- TNRC6B (trinucleotide repeat containing adaptor 6B)
- RAD51B (RAD51 paralog B)
- UBE2H (ubiquitin conjugating enzyme E2 H)
- ARIH1 (ariadne RBR E3 ubiquitin protein ligase 1)
- DYNC1H1 (dynein cytoplasmic 1 heavy chain 1)
- RASA2 (RAS p21 protein activator 2)
- S100A6 (S100 calcium binding protein A6)
- SMARCC1 (SWI/SNF related BAF chromatin remodeling complex subunit C1)
- CDC42BPB (CDC42 binding protein kinase beta)
- LRPPRC (leucine rich pentatricopeptide repeat containing)
- NIPBL (NIPBL cohesin loading factor)
- KLF5 (KLF transcription factor 5)
- EIF4G2 (eukaryotic translation initiation factor 4 gamma 2)
- EXOC4 (exocyst complex component 4)
- RPS27A (ribosomal protein S27a)
- LOC112694756 (uncharaterized LOC112694756)
- UBE2K (ubiquitin conjugating enzyme E2 K)
- OGA (O-GlcNAcase)
- RPS6KA3 (ribosomal protein S6 kinase A3)
- SLCO1B3 (solute carrier organic anion transporter family member 1B3)
- CCAR1 (cell division cycle and apoptosis regulator 1)
- PIK3C2A (phosphatidylinositol-4-phosphate 3-kinase catalytic subunit type 2 alpha)
- DDX5 (DEAD-box helicase 5)
- AGAP1 (ArfGAP with GTPase domain, ankyrin repeat and PH domain 1)
- YWHAZ (tyrosine 3-monooxygenase/tryptophan 5-monooxygenase activation protein zeta)
- PRPF8 (pre-mRNA processing factor 8)
- PCCB (propionyl-CoA carboxylase subunit beta)
- TANC1 (tetratricopeptide repeat, ankyrin repeat and coiled-coil containing 1)
- LRP8 (LDL receptor related protein 8)
- RPL7 (ribosomal protein L7)
- ZFAND3 (zinc finger AN1-type containing 3)
- EEF2 (eukaryotic translation elongation factor 2)
- ANKHD1 (ankyrin repeat and KH domain containing 1)
- XPO1 (exportin 1)
- NPR2 (natriuretic peptide receptor 2)
- CDHR3 (cadherin related family member 3)
- LAMA4 (laminin subunit alpha 4)
- CSNK1E (casein kinase 1 epsilon)
- RPS25 (ribosomal protein S25)
- RPS28 (ribosomal protein S28)
- TUBB4B (tubulin beta 4B class IVb)
- ST13 (ST13 Hsp70 interacting protein)
- CAPZA1 (capping actin protein of muscle Z-line subunit alpha 1)
- RPL11 (ribosomal protein L11)
- TAOK1 (TAO kinase 1)
